LJP006 MDAMB231 24H-geldanamycin-3.33
Homo sapiens, Enrichr library LINCS L1000 Chem Pert

Set type: genes differentially expressed after treatment with a drug or compound
Resource: https://clue.io/

Up-regulated or higher (112):
- MAGED2 (MAGE family member D2)
- ADA (adenosine deaminase)
- JMJD6 (jumonji domain containing 6, arginine demethylase and lysine hydroxylase)
- HBB (hemoglobin subunit beta)
- SELENOP (selenoprotein P)
- MAGEH1 (MAGE family member H1)
- SCD (stearoyl-CoA desaturase)
- MAGED1 (MAGE family member D1)
- NXN (nucleoredoxin)
- EFEMP1 (EGF-like fibulin extracellular matrix protein 1)
- FDFT1 (farnesyl-diphosphate farnesyltransferase 1)
- CCL8 (C-C motif chemokine ligand 8)
- VWF (von Willebrand factor)
- GOLGB1 (golgin B1)
- CD34 (CD34 molecule)
- HMGCS1 (3-hydroxy-3-methylglutaryl-CoA synthase 1)
- PIK3C2B (phosphatidylinositol-4-phosphate 3-kinase catalytic subunit type 2 beta)
- HSPH1 (heat shock protein family H (Hsp110) member 1)
- LDLR (low density lipoprotein receptor)
- SLC2A10 (solute carrier family 2 member 10)
- HSPB1 (heat shock protein family B (small) member 1)
- COL5A2 (collagen type V alpha 2 chain)
- HSD17B7 (hydroxysteroid 17-beta dehydrogenase 7)
- KDELR2 (KDEL endoplasmic reticulum protein retention receptor 2)
- NPY (neuropeptide Y)
- HSPD1 (heat shock protein family D (Hsp60) member 1)
- SARAF (store-operated calcium entry associated regulatory factor)
- MTUS1 (microtubule associated scaffold protein 1)
- LPIN1 (lipin 1)
- AURKA (aurora kinase A)
- CPE (carboxypeptidase E)
- MX1 (MX dynamin like GTPase 1)
- PEG3 (paternally expressed 3)
- PLOD1 (procollagen-lysine,2-oxoglutarate 5-dioxygenase 1)
- UFM1 (ubiquitin fold modifier 1)
- MYO5C (myosin VC)
- GATA3 (GATA binding protein 3)
- ACSL3 (acyl-CoA synthetase long chain family member 3)
- NEFH (neurofilament heavy chain)
- CYP51A1 (cytochrome P450 family 51 subfamily A member 1)
- MEIS2 (Meis homeobox 2)
- CSGALNACT1 (chondroitin sulfate N-acetylgalactosaminyltransferase 1)
- SIK1 (salt inducible kinase 1)
- IKBKB (inhibitor of nuclear factor kappa B kinase subunit beta)
- GUCY1A1 (guanylate cyclase 1 soluble subunit alpha 1)
- ROBO1 (roundabout guidance receptor 1)
- AQP1 (aquaporin 1 (Colton blood group))
- SPINT2 (serine peptidase inhibitor, Kunitz type 2)
- DEPTOR (DEP domain containing MTOR interacting protein)
- IGFBP3 (insulin like growth factor binding protein 3)
- DNAJA1 (DnaJ heat shock protein family (Hsp40) member A1)
- IL1RN (interleukin 1 receptor antagonist)
- DLK1 (delta like non-canonical Notch ligand 1)
- HSPA6 (heat shock protein family A (Hsp70) member 6)
- HSPE1 (heat shock protein family E (Hsp10) member 1)
- PGGHG (protein-glucosylgalactosylhydroxylysine glucosidase)
- SPINT1 (serine peptidase inhibitor, Kunitz type 1)
- ST3GAL5 (ST3 beta-galactoside alpha-2,3-sialyltransferase 5)
- JUP (junction plakoglobin)
- TSPAN13 (tetraspanin 13)
- NEU1 (neuraminidase 1)
- DNTT (DNA nucleotidylexotransferase)
- IDI1 (isopentenyl-diphosphate delta isomerase 1)
- AFF1 (ALF transcription elongation factor 1)
- MYH10 (myosin heavy chain 10)
- NID2 (nidogen 2)
- MN1 (MN1 proto-oncogene, transcriptional regulator)
- XIST (X inactive specific transcript)
- NUCB2 (nucleobindin 2)
- CFB (complement factor B)
- GABARAPL1 (GABA type A receptor associated protein like 1)
- TARP (TCR gamma alternate reading frame protein)
- CGA (glycoprotein hormones, alpha polypeptide)
- HMGCR (3-hydroxy-3-methylglutaryl-CoA reductase)
- DHCR7 (7-dehydrocholesterol reductase)
- ACKR3 (atypical chemokine receptor 3)
- WFS1 (wolframin ER transmembrane glycoprotein)
- ASS1 (argininosuccinate synthase 1)
- MSMO1 (methylsterol monooxygenase 1)
- P4HA2 (prolyl 4-hydroxylase subunit alpha 2)
- ERG28 (ergosterol biosynthesis 28 homolog)
- KDELR3 (KDEL endoplasmic reticulum protein retention receptor 3)
- QPRT (quinolinate phosphoribosyltransferase)
- INTS3 (integrator complex subunit 3)
- DHCR24 (24-dehydrocholesterol reductase)
- FGG (fibrinogen gamma chain)
- SC5D (sterol-C5-desaturase)
- SQLE (squalene epoxidase)
- DAPK1 (death associated protein kinase 1)
- ALDH2 (aldehyde dehydrogenase 2 family member)
- HSPA1A (heat shock protein family A (Hsp70) member 1A)
- RGS2 (regulator of G protein signaling 2)
- DDIT4 (DNA damage inducible transcript 4)
- CKS2 (CDC28 protein kinase regulatory subunit 2)
- HSPA8 (heat shock protein family A (Hsp70) member 8)
- YPEL5 (yippee like 5)
- OSBPL9 (oxysterol binding protein like 9)
- NISCH (nischarin)
- SERP1 (stress associated endoplasmic reticulum protein 1)
- EPAS1 (endothelial PAS domain protein 1)
- GPC3 (glypican 3)
- EFHD1 (EF-hand domain family member D1)
- DNAJB1 (DnaJ heat shock protein family (Hsp40) member B1)
- SPARCL1 (SPARC like 1)
- RCN1 (reticulocalbin 1)
- KIF2C (kinesin family member 2C)
- TMEM45A (transmembrane protein 45A)
- CXCL5 (C-X-C motif chemokine ligand 5)
- EGFL6 (EGF like domain multiple 6)
- FDPS (farnesyl diphosphate synthase)
- SH3TC1 (SH3 domain and tetratricopeptide repeats 1)
- IFITM1 (interferon induced transmembrane protein 1)

Down-regulated or lower (84):
- FOSL1 (FOS like 1, AP-1 transcription factor subunit)
- LIF (LIF interleukin 6 family cytokine)
- MCM6 (minichromosome maintenance complex component 6)
- SPHK1 (sphingosine kinase 1)
- PLPP2 (phospholipid phosphatase 2)
- PHLDA2 (pleckstrin homology like domain family A member 2)
- MAFF (MAF bZIP transcription factor F)
- DUSP5 (dual specificity phosphatase 5)
- POLE2 (DNA polymerase epsilon 2, accessory subunit)
- MET (MET proto-oncogene, receptor tyrosine kinase)
- CPA3 (carboxypeptidase A3)
- SERPINE1 (serpin family E member 1)
- DTL (denticleless E3 ubiquitin protein ligase adapter)
- ADORA2B (adenosine A2b receptor)
- SRGN (serglycin)
- TNFSF10 (TNF superfamily member 10)
- ETV5 (ETS variant transcription factor 5)
- PNMA2 (PNMA family member 2)
- MMP7 (matrix metallopeptidase 7)
- ELK3 (ETS transcription factor ELK3)
- MAP2K3 (mitogen-activated protein kinase kinase 3)
- GEM (GTP binding protein overexpressed in skeletal muscle)
- CD58 (CD58 molecule)
- TNFRSF12A (TNF receptor superfamily member 12A)
- TMEM158 (transmembrane protein 158)
- FUT8 (fucosyltransferase 8)
- PPIF (peptidylprolyl isomerase F)
- SRPX (sushi repeat containing protein X-linked)
- MCM5 (minichromosome maintenance complex component 5)
- ASPH (aspartate beta-hydroxylase)
- PLAT (plasminogen activator, tissue type)
- NELL2 (neural EGFL like 2)
- DUSP4 (dual specificity phosphatase 4)
- PLAUR (plasminogen activator, urokinase receptor)
- EREG (epiregulin)
- MCM3 (minichromosome maintenance complex component 3)
- RNF128 (ring finger protein 128)
- SLC20A1 (solute carrier family 20 member 1)
- MYO10 (myosin X)
- SLC16A3 (solute carrier family 16 member 3)
- EMP1 (epithelial membrane protein 1)
- SERPINE2 (serpin family E member 2)
- GINS2 (GINS complex subunit 2)
- CDCP1 (CUB domain containing protein 1)
- PLAU (plasminogen activator, urokinase)
- RBBP8 (RB binding protein 8, endonuclease)
- AREG (amphiregulin)
- RTN1 (reticulon 1)
- PHLDA1 (pleckstrin homology like domain family A member 1)
- ITGA6 (integrin subunit alpha 6)
- MCM4 (minichromosome maintenance complex component 4)
- HMGA1 (high mobility group AT-hook 1)
- PRIM1 (DNA primase subunit 1)
- CD44 (CD44 molecule (IN blood group))
- AXL (AXL receptor tyrosine kinase)
- MTHFD1 (methylenetetrahydrofolate dehydrogenase, cyclohydrolase and formyltetrahydrofolate synthetase 1)
- THBS1 (thrombospondin 1)
- MRPS2 (mitochondrial ribosomal protein S2)
- MCM7 (minichromosome maintenance complex component 7)
- PCNA (proliferating cell nuclear antigen)
- STX1A (syntaxin 1A)
- TMX1 (thioredoxin related transmembrane protein 1)
- FEN1 (flap structure-specific endonuclease 1)
- FXYD5 (FXYD domain containing ion transport regulator 5)
- IL17RB (interleukin 17 receptor B)
- VCAN (versican)
- SATB2 (SATB homeobox 2)
- PRSS2 (serine protease 2)
- HOXB7 (homeobox B7)
- TUBB6 (tubulin beta 6 class V)
- SPRY2 (sprouty RTK signaling antagonist 2)
- FABP5 (fatty acid binding protein 5)
- TGFBI (transforming growth factor beta induced)
- WWTR1 (WW domain containing transcription regulator 1)
- UNG (uracil DNA glycosylase)
- EPS8 (EGFR pathway substrate 8, signaling adaptor)
- DUSP6 (dual specificity phosphatase 6)
- KHDRBS3 (KH RNA binding domain containing, signal transduction associated 3)
- STEAP3 (STEAP3 metalloreductase)
- COTL1 (coactosin like F-actin binding protein 1)
- LGALS1 (galectin 1)
- SOX9 (SRY-box transcription factor 9)
- IER3 (immediate early response 3)
- ADRB2 (adrenoceptor beta 2)
